# Ciprofloxacin-72 mg/kg in Corn Oil-Rat-Liver-5d

Organism: Rattus norvegicus
Source: Enrichr library DrugMatrix
Set type: genes differentially expressed in rat or human cells and tissues after a compound
Resource: https://ntp.niehs.nih.gov/drugmatrix/

Up-regulated or higher (308):
Akr1a1, Grhpr, Cr1l, Arf4, Psma1, Stard10, Plg, Hadh, Pcbp1, Uqcrh, Ldhal1, Fth1, Mif, Lypla1, Mbl1, Echs1, Cfi, Trappc5, Mpc1, Gbe1, Snrnp25, Vegfa, Paics, Ccs, Chka,
Xylb, Cyp2c6, Plbd2, Wdr83os, Mst1, Gchfr, Tmem183a, Fgb, Cdo1, Rps20, Dram2, Sod2, Pabir1, Irf2bpl, Uqcrc2, Lypla2, Mal2, Nnt, Ddc, Mtr, Tmem53, Rps8, Tgoln2, Dhtkd1, Cd302,
Trim28, Tmem150a, Fabp7, Serpind1, Fads1, Aifm1, LOC120102456, Tmbim6, Tmed9, Mrfap1, Selenop, Sigmar1, Taldo1, Spcs3, Ugdh, Ran, Smim14, Lcat, Abhd2, Lyplal1, Sdf2l1, Tpt1, Slc22a1, Plau, Sephs2,
Atp6ap2, Akap8l, Rad23b, Cops9, Aldh6a1, Wdr11, Snx3, Aadac, Timm23, Stmp1, Rbp1, Scp2, Acat1, Psmb7, Fech, Bcap31, Cth, Stmn1, Cdc50a, Timm13, Rpl10, Mrps9, Farsb, Apoa5, Amfr,
Sec11a, Mrps28, Luc7l2, Ahcy, Rpl12, Clta, Crot, Mgst1, Macrod1, Idi1, Pxmp2, Lhpp, Itpa, Carhsp1, Rpl6, Ncln, Sc5d, Ei24, Fcgrt, Ppa1, Cyp2e1, Spp2, Ang, C2, Rida,
Vdac3, Zfp598, Serpina10, Slc19a2, Sts, Clpx, Stbd1, Tmem135, Apcs, Ndufb7, Wsb2, Pigr, Rarres2, Rpl18, Tmem205, Copz1, Hp, Rbm39, Park7, Glul, Chmp5, Dync1i2, Atp5f1c, Ndufa5, Nudt4,
Selenof, Rps10, Guk1, Comt, Mrpl41, Cyp1a2, Snrpb, Mrpl43, LOC685548, Hmgn1, Tarbp2, Rnls, Kynu, Ssna1, Rnf128, Ndufa3, Stard7, Lgals8, Mrpl53, Nipsnap1, Nme2, SULT1C1, Rcbtb2, Ndufs7, Adi1,
Sult1e1, Fetub, Higd2a, Pemt, HSD3B, Rnf130, Rbbp7, Acaa2, Pdcd6, Selenbp1, Gckr, Memo1, St3gal6, Mdh2, Trappc1, Arl8b, Ndufv2, Fbxo9, Pacc1, Ammecr1l, Nlrp6, Prdx1, Rpsa, Cept1, Mrps30,
HIAT1, Bzw1, Dmgdh, Ndfip1, Proc, CES5, Rnf5, Gdi2, Pdia5, Itih4, C1qbp, Psma6, Bmp1, Hprt1, Hhex, Pfkfb1, Slc6a13, Atp5f1a, Mrpl27, Gstm1, Ninj1, Gjb1, Sdf4, Man1a1, Osgin1,
RGD1565889, Tram1, Atp5mc1, Auh, Sorbs1, Nipsnap3a, Rps11, Serpina3c, Ssr2, Timm8a1, Ebpl, Rpl23, Lamtor2, Decr1, Chpt1, Hao2, Nrep, Pck1, Adtrp, Akap4, Slc66a2, Tspan12, Ftcd, Cela1, Aox1,
Itih3, Pon2, Ndufs2, Upb1, Hacl1, Gck, Creld2, Aadat, C1s, Sod1, Psma4, Tmem176a, Gamt, Serbp1, Sec11c, Slc38a4, Nit2, Gch1, Lipc, Bkgd, Dennd5a, Ephx1, Stradb, Etfb, Hsbp1,
Dio1, Manf, C1h19orf12, Tars1, Rpl39, LOC120101643, Prelid1, Asgr1, Ankrd13c, Tsku, Cmpk1, Zfand6, Ubl3, Vtn, C5l1, Rnase4, Grpel1, Immt, Gabarap, Trir, Ndufb11, Trap1, Anapc5, Cyb5a, Rpl29,
Fmo3, Timm10, Fmo1, Cideb, Vkorc1, Atp5mc3, Etf1, Psmd2

Down-regulated or lower (292):
Acadvl, Hpn, Mvk, Foxa3, Ugt2b15, Pnp, Msmo1, Cyp7a1, Cul3, Npc2, Mvd, Slc7a9, Mrps5, Sars1, Calm2, C3, Abcb6, Acox1, Ghdc, Adh1c, Rpl10a, Chst10, Acy1, Rbm8a, RGD1309362,
Selenow, Acsl1, Zeb1, Eif5, Hadhb, Srsf11, Arap1, Pttg1ip, Stat3, Jun, Pgrmc1, Reep6, Eif2s1, Pyroxd2, Inhbe, Hsd17b6, Prdx2, RGD1564906, Mogs, Prlr, Sds, Ehhadh, Slc38a3, Cxcl12, RT1-Da,
Babam2, Myh9, C1qa, Slc22a7, Serpini2, Mtarc2, Gstt3, Asic3, Dlc1, Sult1a1, Gc, Slc10a1, Fcna, Slc25a25, Ddx1, Lmbrd1, Sdhb, Abcb11, Cp, Pccb, Alad, P4hb, Fasn, C9, Slc37a4,
Tacr1, Pgap6, Adipor2, Nr1h3, Bola1, Psmb3, Polg2, S100a9, Pitpnb, Ldha, Urod, Sert1, Nlgn2, Mmp2, Tprg1l, G0s2, Plaat3, Pon1, Nptxr, Creg1, Orm1, Mrpl18, Cycs, Pmvk, Sparc,
Dnase1l3, Pdia3, Trnt1, Pgk1, G6pc1, Eef2, Atp5po, Ube2b, Kmo, Napa, Dapk1, Banf1, Cyp3a18, Serpina3n, Serp1, Eef1b2, Cpa1, Acadm, Hbs1l, Nfe2l2, Cpn1, Cyp2f4, Ibsp, Rtcb, Haao,
Anapc2, Abcc2, LOC100125365, Bckdhb, Cpb2, Plac8, Gnmt, Ccl6, Baat, Ndufb8, Alb, Uxt, Unc50, Gsta3, RGD1561181, Rps6, Ier2, Alas2, Akr1c14, Vps25, Notch2, Serpina3m, Mat1a, Pbld1, Crat,
Isca2, Apoa1, Capn15, Popdc2, Nedd8, UGT1A6, Dusp2, RGD1565157, Samm50, Acaa1b, Stac3, Tat, Hsd17b2, Serping1, C18h18orf32, Ctss, Tubb4b, Map2k5, Mlycd, Enpp2, Usp3, Rps17, Snw1, Ctsl, Prg2,
Rab17, Scn4a, Sumo3, Sptbn1, Eci3, Prodh2, Hmga2, Furin, Acadl, Tmed7, Cd36, Dpys, C13h1orf115, Pecr, Eif4a1, Pah, Katnbl1, Pts, Fmo5, Dnajc15, Plekhb1, Slc22a18, Acly, Tsc22d1, Akr1d1,
Canx, Ca3, Col18a1, Adra2b, Rai14, Rps15, Perp, Psma5, Pklr, Ugp2, Mgat3, Psme1, Gadd45a, Fbxw5, Zfp36l1, Klkb1, Aldh3a2, Tcp1, Mrpl28, Fabp1, Sult2a1, Avpr1a, Abcc6, Clu, Atp1b1,
Hspa8, F5, Csde1, Vps51, Lrp1, Lamp1, Kcna2, Cops4, Plpp3, Hspe1, Zfp36, Shmt2, Slc38a2, Acads, Slpi, Cyp2c22, Cavin3, Tpsb2, Aspg, Actl6a, Gsta2, Bsg, Glod5, Azgp1, Dnpep,
Hrg, Jade1, Psmc2, Btg2, Rpl32, Cxcl1, Dpyd, Gda, Copa, Rrp7a, Srd5a1, Cox7b, Rack1, C4bpb, Ctsh, Cisd3, Dmac1, Bri3, Tmpo, Sypl1, Faap24, Tmem14c, Mrpl15, Lamtor1, Prph,
Copb2, Pdlim1, C1qc, Atf3, Smad5, Plk2, Hnrnpk, Txn1, Myd88, Tmt1a, Uox, Slc25a20, Gdf15, Abi1, Tln2, Adora3, Cldn3
